# CRCGN014_HEPG2_3H:A09

Organism: Homo sapiens
Source: Harmonizome dataset Carcinogenome Chemical Perturbation Carcinogenicity Signatures
Set type: small molecule perturbation
Association: gene-small molecule perturbation associations by differential expression of gene following small molecule perturbation
Measurement: gene expression by L1000 assay

cimetidine 39.6 um perturbation at 3 h in HEPG2 (Carcinogenome)

Increased expression (37):
- UBQLN2 (ubiquilin 2)
- EPHB2 (EPH receptor B2)
- MAPKAPK2 (MAPK activated protein kinase 2)
- CEBPZ (CCAAT enhancer binding protein zeta)
- MLLT11 (MLLT11 transcription factor 7 cofactor)
- NT5DC2 (5'-nucleotidase domain containing 2)
- SFTPB (surfactant protein B)
- NIT1 (nitrilase 1)
- TEX10 (testis expressed 10)
- KIF20A (kinesin family member 20A)
- SNAP25 (synaptosome associated protein 25)
- TRIM13 (tripartite motif containing 13)
- CPSF4 (cleavage and polyadenylation specific factor 4)
- PPARG (peroxisome proliferator activated receptor gamma)
- CHMP6 (charged multivesicular body protein 6)
- TPD52L2 (TPD52 like 2)
- STX4 (syntaxin 4)
- MEST (mesoderm specific transcript)
- GATA2 (GATA binding protein 2)
- FIS1 (fission, mitochondrial 1)
- SYNGAP1 (synaptic Ras GTPase activating protein 1)
- CXCR4 (C-X-C motif chemokine receptor 4)
- ABCF1 (ATP binding cassette subfamily F member 1)
- VPS45 (vacuolar protein sorting 45 homolog)
- LAP3 (leucine aminopeptidase 3)
- PACSIN3 (protein kinase C and casein kinase substrate in neurons 3)
- PTK2 (protein tyrosine kinase 2)
- TYW2 (tRNA wybutosine-synthesizing protein 2)
- BAD (BCL2 associated agonist of cell death)
- RPS6KA1 (ribosomal protein S6 kinase A1)
- KLHDC2 (kelch domain containing 2)
- SLC35A1 (solute carrier family 35 member A1)
- MOK (MOK protein kinase)
- GSTZ1 (glutathione S-transferase zeta 1)
- GRB10 (growth factor receptor bound protein 10)
- PMM2 (phosphomannomutase 2)
- DROSHA (drosha ribonuclease III)

Decreased expression (41):
VAT1, CASP7, DNM1L, CDC20, IARS2, GOLT1B, FABP5, ETFB, MAPK13, SCAND1, HMGCS1, LDHD, SLC35F2, ETNK1, YTHDF1, NGRN, GLOD4, LRPAP1, GLDC, CRYZ, ATP6V0B, EBNA1BP2, TLR4, CCNB2, WASHC4,
DNAJA3, CDKN1B, AEBP1, CLTB, TM9SF2, ANXA7, MTHFD2, TOMM34, NR2F6, OXA1L, CAPRIN2, CMAS, NDC1, YARS2, CTNNAL1, IMPA1
